Set: Microbial Remodels Combat Readiness GSE159076 1
Species: Mus musculus
Database: Enrichr library RNAseq Automatic GEO Signatures Mouse
Study: GSE159076
Set type: genes differentially expressed between conditions of a GEO RNA-seq study

Up-regulated or higher (250):
Mtif3, Mrpl15, Rad9a, Eme1, Sla2, Ttc32, Fam221b, Lrrc17, Ino80b, Sars1, Slc39a2, Erdr1x, Furin, Ptcd1, Actb, Iqcg, Phlda1, Timm17b, Dnaaf1, Ube2n, Mlf2, BC005624, Mark2, Art2b, Taf10,
Vps26b, Rbm14, Gpd2, Gm2810, Adarb2, Tkt, Slc7a2, Cdc37, Klf2, Cabp7, Carm1, Ano8, Slc12a6, Vsir, Cnga1, Wdr38, Rdh5, Bysl, Cd8b1, Cap1, Rpl37, Capn12, Ggnbp1, Foxo1, Meaf6,
Gli1, Ulk4, 2200002D01Rik, Lrwd1, Mrps7, Anapc11, Amd-ps3, Dynlt1c, Slc25a35, Bbln, Gapdh, Txnl4a, Rbm4, Serf2, Nek6, Zfp444, Tlcd1, Ptbp1, Tom1l1, Spr, Plcxd1, Hnrnpc, Banp, Ubxn11, Arhgef4,
Pfkl, Tmem88, Mybbp1a, Ppp1r11, Zfp593os, Snx21, Comtd1, Zmat2, Ltbp3, Gm15950, Tent5a, Gfm2, Rnpepl1, Nfic, Filip1l, Mrpl47, Ucp2, Sec61g, Scarb2, Cimip2a, Prmt1, Serinc4, Mettl23, Cnot3, Pkn3,
Ptp4a3, Tzmp1, Gata3, Nrg4, Gimap5, Irf5, Phykpl, Avpr2, RP23-62O7.9, Mmp24, Tiam2, Them6, Ywhab, Gm10080, Snx22, Ppp2r5d, Lima1, Il16, Mxd3, Prss53, Zyx, Eng, Oaz3, Crnkl1, Babam1,
Gm20605, Polr1e, Oplah, Basp1, Ipo4, Fam227a, Tmed1, Fgf2, Larp1b, Orai1, Myo19, Smim1, Arpc1b, Rhoq, Bbip1, Vcf1, Ric8a, Sf1, Hk1, Rhoa, Mrpl39, Gls2, Nlgn1, Cflar, Mrps24,
Rin3, Fkbp4, Gm42878, Plcb1, Snrpg, Aven, Igfbp7, Reep5, Nol12, Pmel, Nutf2, Actr10, Pogk, Fam228a, Ears2, Cycs, Tada3, Samd11, Rdh16, Il21r, Nyx, Nab2, Tesk2, Dnd1, Ube2m,
Sphk2, Fuz, Vps72, Mydgf, Dvl2, Ttll12, Ywhae, Tuba4a, Dynll1, Degs2, Nfkbib, Uchl4, Srprb, Pnpla2, Gmppb, Idnk, Tmsb10b, B3gnt4, Pilra, Rhof, Tbp, Tle5, Tomm6, Tradd, Esrp2,
Dnai7, Cand2, Lsp1, Dhx32, Grb2, Grtp1, Polr2l, Szrd1, Nme7, Ubxn8, Gm27029, Ccdc73, Krr1, Snrpd3, Bdh1, Gatd1, Crybg3, Cd320, Znrd2, Rpl37a, Bri3bp, Clptm1, Ehd1, Rgs2, Cfap119,
Slc27a4, Esrra, Hip1r, H2ac23, Plpp1, Usp30, Gm21988, Prpf19, Eif2ak1, Traf4, Cnn2, Cfl1, H2ac25, A130010J15Rik, Hacd4, Calr, Ppdpf, Tfip11, Eif1, Tmsb10, Hras, Crb2, Tmem184a, Lgals1, GM43738

Down-regulated or lower (250):
Hbb-bs, Exosc9, Rps27a-ps2, Zfand1, Ms4a6d, Gm9057, Gak, Pkmyt1, Pan2, Arl6, Smyd2, Zfp58, Usp15, Apmap, Focad, Gramd4, Mks1, Klhdc1, Xlr4b, H2-Ab1, Wdr75, Serpinb1a, Aopep, Gm6311, Aldh6a1,
Siva1, Rps27rt, Sat1, Mbtps1, Xlr4a, Lrch4, Casp1, Usp8, Mtmr2, Rb1, Fam216a, Topors, Spsb3, Slc25a28, Gm7536, Tha1, Pagr1b, Strn4, Sema4a, Birc3, Papolg, Hba-a2, Ankrd46, Nmnat3, Ccnd3,
Tspyl4, Csprs, Slc39a8, Tut1, Arhgap15, Me3, Igflr1, Map3k8, Gm10275, B230307C23Rik, Tspan3, Clcc1, Ssbp4, Aarsd1, Zfp119b, Dynlt1b, GM20721, Rbm3, Slc37a1, Ankrd27, Htra2, Osm, Zfp677, Lsm5, Rpl35,
Usp18, Hsd17b12, Trafd1, Pik3ip1, Mtmr6, Zfp956, Golga5, Wdr90, Ndufb4c, Mrpl32, Tbk1, Evl, Cnot7, Ccdc22, Zdhhc6, Gm14305, Stat2, Gm4149, CAAA01180111.1, Slpi, Hbs1l, Cdkn2d, Gtpbp10, Socs1, Ndufs1,
Coq9, Zbtb9, Capn7, Tbc1d23, Slc25a20, Ist1, Pnpla7, Kdm8, Insl3, Ccne1, Rps6-ps4, Asb13, Bcl2l12, Ube2e1, Gm12918, Cog3, Wdr74, Cks2, Abhd14b, Flot1, Slc37a4, Nek8, Skap2, Wdr31, Slc38a6,
Hook1, Dr1, Sigirr, Actr6, Kif24, Tmem221, Hddc3, Phaf1, Ostm1, Gm10263, Tasp1, Gm12481, Pskh1, Tubd1, Clk3, 2010315B03Rik, Gm4294, Stxbp3, Vps51, Tcirg1, Stt3b, Mif4gd, 1700109H08Rik, Nckap1, Abtb2,
Rad18, Slc66a3, Gm6563, Plk3, Rps6ka4, Rab5if, Pik3r4, Fndc10, Hilpda, D5Ertd579e, Tapt1, Ramp3, Cbx7, Ly6a, Polr1c, Rnf19a, Dnm2, Qtrt2, Txk, Bloc1s2, Acadm, Insl6, Iigp1, Ndst2, Usp28,
Hmga1, Prelid2, Gm15500, Treml6, Ube2t, Ifit1bl1, Mrpl41, Wsb1, Gm10269, Fam149b, Tnfsf8, Bcl3, Jtb, Specc1l, Ell, Map3k5, Tars2, 1500011B03Rik, Tada1, Las1l, Castor1, Dnaaf11, Becn1, Rpl31-ps8, Adgrg5,
Tmem203, Abr, Fkbp5, Gm7666, Acadvl, Sec24c, Actl6a, H2-Aa, Adpgk, Rogdi, Susd3, Pole2, Gm10157, Tsr1, Wwox, Cklf, Timcc, Tef, Rpl15-ps3, Ndufaf6, Socs3, Cherp, Dph7, Igkc, Kdm1b,
Rps19-ps6, Rpa3, Gadd45g, Rbis, Orc3, Tmem86b, Bloc1s1, Fas, Aifm1, Slc35g1, Gm43655, Tbcd, Ndufa11b, Tm2d1, Pgs1, Sft2d1, Zfp53, Tmem164, Gm15710, Map4k3, Ube2l6, Ilk, Rpl28-ps1, Cox7c, Frmd4a
